Organism: Homo sapiens
Source: Harmonizome dataset CMAP Signatures of Differentially Expressed Genes for Small Molecules
Set type: small molecule perturbation
Association: gene-small molecule associations by differential expression of gene following small molecule perturbation
Measurement: gene expression by microarray

Increased expression (98):
AADAC, AFF1, AKR1C2, ANK2, AREG, ARHGAP28, ARHGEF2, ATG10, C3orf36, CCDC30, CCL27, CD160, CDC14A, CHI3L2, CHRDL1, CLCN6, CLTC, DHX34, DLC1, DUOX1, DYRK1A, EDNRA, EFCAB11, EPAS1, ESRRG,
EYA3, FKRP, FLT1, FLVCR2, GABBR2, GAS7, GLRA2, GNG7, GPM6A, GREM1, GYPB, H2BC15, HES2, IGHA1, IL1R2, IL33R, ING2, KCNA5, LILRB1, LILRB3, LIME1, LLGL1, LTB4R, MBD2, MCF2L,
MOBP, MPZ, MYBPC3, NAALAD2, NEU3, NF1, NFKBIB, NRG1, NTRK3, PAK4, PDPN, PHLDB1, PIP5K1A, PLA2G6, PLXNB1, PPP1R2C, PRDM2, PRUNE2, PSMB1, RGCC, RUNX1, SCN2B, SEMA4F, SERPINB13, SHH,
SLC17A2, SLC6A16, SLC9A3, SLCO1B1, SNED1, SPTB, SRGAP3, SSX3, STMN3, STS, TACR1, TBC1D1, TBC1D2, THRA, TMEM53, TRMT44, UGT8, VCAN, XDH, XPNPEP1, YIPF4, YY2, ZSCAN2

Decreased expression (98):
- MBTPS2 (membrane bound transcription factor peptidase, site 2)
- PLEKHA6 (pleckstrin homology domain containing A6)
- SRD5A3 (steroid 5 alpha-reductase 3)
- STAG3L4 (STAG3 cohesin complex component like 4 (pseudogene))
- RTL10 (retrotransposon Gag like 10)
- RPP25 (ribonuclease P/MRP subunit p25)
- STARD5 (StAR related lipid transfer domain containing 5)
- GMEB1 (glucocorticoid modulatory element binding protein 1)
- ALDH2 (aldehyde dehydrogenase 2 family member)
- GNA13 (G protein subunit alpha 13)
- H2AC18 (H2A clustered histone 18)
- ASAP1-IT1 (ASAP1 intronic transcript 1)
- PLEKHO2 (pleckstrin homology domain containing O2)
- TOM1 (target of myb1 membrane trafficking protein)
- CHM (CHM Rab escort protein)
- SIPA1 (signal-induced proliferation-associated 1)
- MGC12488
- P2RY6 (pyrimidinergic receptor P2Y6)
- CISH (cytokine inducible SH2 containing protein)
- CD79B (CD79b molecule)
- GPRASP1 (G protein-coupled receptor associated sorting protein 1)
- RPRM (reprimo, TP53 dependent G2 arrest mediator homolog)
- DNMBP (dynamin binding protein)
- CST1 (cystatin SN)
- HSD17B8 (hydroxysteroid 17-beta dehydrogenase 8)
- CIRSR (corepressor of RBPJ and splicing regulator)
- CCDC68 (coiled-coil domain containing 68)
- ABCA7 (ATP binding cassette subfamily A member 7)
- LMNB1 (lamin B1)
- AFAP1 (actin filament associated protein 1)
- DOLPP1 (dolichyldiphosphatase 1)
- AMDHD2 (amidohydrolase domain containing 2)
- ANKFY1 (ankyrin repeat and FYVE domain containing 1)
- EMSY (EMSY transcriptional repressor, BRCA2 interacting)
- CNIH3 (cornichon family AMPA receptor auxiliary protein 3)
- IKZF5 (IKAROS family zinc finger 5)
- STK25 (serine/threonine kinase 25)
- CMKLR2 (chemerin chemokine-like receptor 2)
- VWA1 (von Willebrand factor A domain containing 1)
- FANCC (FA complementation group C)
- TAOK1 (TAO kinase 1)
- DBF4B (DBF4B-CDC7 kinase regulatory subunit)
- HLX (H2.0 like homeobox)
- NOTCH1 (notch receptor 1)
- ELOA2 (elongin A2)
- NDE1 (nudE neurodevelopment protein 1)
- UNC93B1 (unc-93B1 regulator of TLR signaling)
- ATP8B2 (ATPase phospholipid transporting 8B2)
- PLEKHO1 (pleckstrin homology domain containing O1)
- PDE8B (phosphodiesterase 8B)
- CRISPLD2 (cysteine rich secretory protein LCCL domain containing 2)
- COQ4 (coenzyme Q4)
- WDR4 (WDR4 tRNA N7-guanosine methyltransferase non-catalytic subunit)
- ALDH4A1 (aldehyde dehydrogenase 4 family member A1)
- PGCKA1 (PDCD10 and GCKIII kinases associated 1)
- LY96 (lymphocyte antigen 96)
- PRF1 (perforin 1)
- LMO7 (LIM domain 7)
- GBF1 (golgi brefeldin A resistant guanine nucleotide exchange factor 1)
- ZNF253 (zinc finger protein 253)
- ACADS (acyl-CoA dehydrogenase short chain)
- POLR1B (RNA polymerase I subunit B)
- SLC39A7 (solute carrier family 39 member 7)
- STAC (SH3 and cysteine rich domain)
- IFNA14 (interferon alpha 14)
- PAX9 (paired box 9)
- GRAMD1C (GRAM domain containing 1C)
- SLC4A3 (solute carrier family 4 member 3)
- POLR1HASP (POLR1H antisense, pseudogene)
- GUF1 (GTP binding elongation factor GUF1)
- SLC9A1 (solute carrier family 9 member A1)
- PLXNB3 (plexin B3)
- ZNF549 (zinc finger protein 549)
- MBTD1 (mbt domain containing 1)
- POLM (DNA polymerase mu)
- HOXC8 (homeobox C8)
- LYRM9 (LYR motif containing 9)
- TEAD3 (TEA domain transcription factor 3)
- ZFP30 (ZFP30 zinc finger protein)
- NFKBIL1 (NFKB inhibitor like 1)
- ZBTB39 (zinc finger and BTB domain containing 39)
- TUBA4B (tubulin alpha 4b)
- ARHGAP10 (Rho GTPase activating protein 10)
- ATP7B (ATPase copper transporting beta)
- SEC61A2 (SEC61 translocon subunit alpha 2)
- ERCC2 (ERCC excision repair 2, TFIIH core complex helicase subunit)
- CATSPERZ (catsper channel auxiliary subunit zeta)
- IL15RA (interleukin 15 receptor subunit alpha)
- IRF2BP1 (interferon regulatory factor 2 binding protein 1)
- IL4R (interleukin 4 receptor)
- ULBP2 (UL16 binding protein 2)
- FANCE (FA complementation group E)
- DNAH17 (dynein axonemal heavy chain 17)
- STK16 (serine/threonine kinase 16)
- H2AC15 (H2A clustered histone 15)
- ZNF675 (zinc finger protein 675)
- MDM4 (MDM4 regulator of p53)
- WFDC2 (WAP four-disulfide core domain 2)

Set: lactobionic acid-6605
